# CPC006 CL34 6H-ro 28-1675 ?-160.0

Organism: Homo sapiens
Source: Enrichr library LINCS L1000 Chem Pert
Set type: genes differentially expressed after treatment with a drug or compound
Resource: https://clue.io/

Up-regulated or higher (129):
- ABI2 (abl interactor 2)
- ACOX1 (acyl-CoA oxidase 1)
- ADH5 (alcohol dehydrogenase 5 (class III), chi polypeptide)
- AKAP13 (A-kinase anchoring protein 13)
- AKAP8 (A-kinase anchoring protein 8)
- ALDH1A2 (aldehyde dehydrogenase 1 family member A2)
- ALDH3B1 (aldehyde dehydrogenase 3 family member B1)
- AMPD1 (adenosine monophosphate deaminase 1)
- AMPD2 (adenosine monophosphate deaminase 2)
- APOOL (apolipoprotein O like)
- ARFRP1 (ARF related protein 1)
- ARG2 (arginase 2)
- ARHGAP25 (Rho GTPase activating protein 25)
- ARHGEF17 (Rho guanine nucleotide exchange factor 17)
- ARHGEF6 (Rac/Cdc42 guanine nucleotide exchange factor 6)
- ARL2BP (ARF like GTPase 2 binding protein)
- ASCL1 (achaete-scute family bHLH transcription factor 1)
- ASF1A (anti-silencing function 1A histone chaperone)
- ATAD2 (ATPase family AAA domain containing 2)
- ATG3 (autophagy related 3)
- ATP9B (ATPase phospholipid transporting 9B)
- BBIP1 (BBSome interacting protein 1)
- BCL2 (BCL2 apoptosis regulator)
- BCL6 (BCL6 transcription repressor)
- BCLAF1 (BCL2 associated transcription factor 1)
- BCR (BCR activator of RhoGEF and GTPase)
- BID (BH3 interacting domain death agonist)
- BLK (BLK proto-oncogene, Src family tyrosine kinase)
- BMP2K (BMP2 inducible kinase)
- BMP3 (bone morphogenetic protein 3)
- BRAP (BRCA1 associated protein)
- BRCA2 (BRCA2 DNA repair associated)
- BUB1 (BUB1 mitotic checkpoint serine/threonine kinase)
- C6orf62 (chromosome 6 open reading frame 62)
- CACNB1 (calcium voltage-gated channel auxiliary subunit beta 1)
- CCDC22 (CCC complex scaffolding subunit CCDC22)
- CCDC81 (coiled-coil domain containing 81)
- CCR1 (C-C motif chemokine receptor 1)
- CD53 (CD53 molecule)
- CD55 (CD55 molecule (Cromer blood group))
- CD74 (CD74 molecule)
- CDK10 (cyclin dependent kinase 10)
- CDKN1C (cyclin dependent kinase inhibitor 1C)
- CENPN (centromere protein N)
- CEP104 (centrosomal protein 104)
- CEP135 (centrosomal protein 135)
- CIRBP (cold inducible RNA binding protein)
- CLN8 (CLN8 transmembrane ER and ERGIC protein)
- CNPY2 (canopy FGF signaling regulator 2)
- COPS8 (COP9 signalosome subunit 8)
- CRHR2 (corticotropin releasing hormone receptor 2)
- CSN1S1 (casein alpha s1)
- CSN2 (casein beta)
- CTNS (cystinosin, lysosomal cystine transporter)
- CUL9 (cullin 9)
- DAZAP2 (DAZ associated protein 2)
- DDB2 (damage specific DNA binding protein 2)
- DDX19A (DEAD-box helicase 19A)
- DDX31 (DEAD-box helicase 31)
- DDX49 (DEAD-box helicase 49)
- DGCR6L (DiGeorge syndrome critical region gene 6 like)
- DIDO1 (death inducer-obliterator 1)
- DLEC1 (DLEC1 cilia and flagella associated protein)
- DR1 (down-regulator of transcription 1)
- DYRK1B (dual specificity tyrosine phosphorylation regulated kinase 1B)
- ECEL1 (endothelin converting enzyme like 1)
- EIF3D (eukaryotic translation initiation factor 3 subunit D)
- EMX1 (empty spiracles homeobox 1)
- EPCAM (epithelial cell adhesion molecule)
- ERG28 (ergosterol biosynthesis 28 homolog)
- FPGS (folylpolyglutamate synthase)
- FSTL3 (follistatin like 3)
- FUT9 (fucosyltransferase 9)
- GABBR2 (gamma-aminobutyric acid type B receptor subunit 2)
- GFAP (glial fibrillary acidic protein)
- GNAT1 (G protein subunit alpha transducin 1)
- GNL3L (G protein nucleolar 3 like)
- GOLPH3 (golgi phosphoprotein 3)
- GORASP2 (golgi reassembly stacking protein 2)
- GPRASP3 (G protein-coupled receptor associated sorting protein family member 3)
- GPX3 (glutathione peroxidase 3)
- GRK5 (G protein-coupled receptor kinase 5)
- HDC (histidine decarboxylase)
- HNRNPA3 (heterogeneous nuclear ribonucleoprotein A3)
- IDH2 (isocitrate dehydrogenase (NADP(+)) 2)
- IFNA2 (interferon alpha 2)
- IFT46 (intraflagellar transport 46)
- IGFBP1 (insulin like growth factor binding protein 1)
- IGFBP2 (insulin like growth factor binding protein 2)
- IGHA1 (immunoglobulin heavy constant alpha 1)
- IL17RC (interleukin 17 receptor C)
- IL22RA1 (interleukin 22 receptor subunit alpha 1)
- INHBE (inhibin subunit beta E)
- ISG20L2 (interferon stimulated exonuclease gene 20 like 2)
- JUN (Jun proto-oncogene, AP-1 transcription factor subunit)
- KBTBD11 (kelch repeat and BTB domain containing 11)
- KCNK10 (potassium two pore domain channel subfamily K member 10)
- KCNK5 (potassium two pore domain channel subfamily K member 5)
- KIF25 (kinesin family member 25)
- KNG1 (kininogen 1)
- LINC00472 (long independently transcribed non-coding RNA 472)
- LMF2 (lipase maturation factor 2)
- MFNG (MFNG O-fucosylpeptide 3-beta-N-acetylglucosaminyltransferase)
- MTMR7 (myotubularin related protein 7)
- NPAS1 (neuronal PAS domain protein 1)
- NPR2 (natriuretic peptide receptor 2)
- NPY (neuropeptide Y)
- NR2F6 (nuclear receptor subfamily 2 group F member 6)
- NRG1 (neuregulin 1)
- PARP2 (poly(ADP-ribose) polymerase 2)
- PDS5A (PDS5 cohesin associated factor A)
- PMAIP1 (phorbol-12-myristate-13-acetate-induced protein 1)
- PNLIPRP2 (pancreatic lipase related protein 2 (gene/pseudogene))
- RARB (retinoic acid receptor beta)
- REX1BD (required for excision 1-B domain containing)
- RPL10L (ribosomal protein L10 like)
- RPS16 (ribosomal protein S16)
- RTN3 (reticulon 3)
- SMG7-AS1 (SMG7 antisense RNA 1)
- SYK (spleen associated tyrosine kinase)
- TAF1D (TATA-box binding protein associated factor, RNA polymerase I subunit D)
- TAOK2 (TAO kinase 2)
- TCP10L3 (t-complex 10 like 3 (pseudogene))
- TOX4 (TOX high mobility group box family member 4)
- TRIO (trio Rho guanine nucleotide exchange factor)
- UTP25 (UTP25 small subunit processome component)
- VIPAS39 (VPS33B interacting protein, apical-basolateral polarity regulator, spe-39 homolog)
- XK (X-linked Kx blood group antigen, Kell and VPS13A binding protein)
- ZNF10 (zinc finger protein 10)

Down-regulated or lower (118):
CTNNAL1 MPZL1 ARFIP1 IPO7 CAPG AKR1C3 ABCC5 MLEC SHC1 LONP2 IFT122 ASIC2 CTSE COMMD8 ABHD17A CPD RPL18 PLXNA1 ATF5 CDKL3 TDRD3 TXNRD1 TES GRIA4 HLF
ANKRA2 DAG1 LHFPL6 HOXD10 PKLR HOXA11 PTPRO AP3S2 GDF10 SINHCAF FBN1 RBKS CLCN3 HOXA10 FXYD7 TLE6 COL4A3 ST8SIA2 CNMD ATP1B1 SOX11 CDH3 CACFD1 PIK3R3 PYCR3
WASHC3 PPIL2 NUBP2 CALM1 SLC35F2 NRXN2 AKR1C1 MIIP KCNQ2 AQP7 GNL3L SPINK2 ACTL7A CYP4A11 DHDDS ATRAID RB1 GRK6 MRPS2 HDAC6 AMHR2 GATA3 PCBD1 TNFRSF21 CTSD
PRKACA MGRN1 BNIP3 CFLAR C2CD2 CALHM2 FOLR1 CDC42EP4 LDHC HEXIM1 GJB4 ACOT7 ESRRA FCER1G PPP2R5D KIAA0509 BEX4 AGRN CYP2E1 PPP1R14B EDA2R CADM1 ATXN2L FSD1 CEP170
JADE2 TRAM2 TEX41 FOXM1 ENOPH1 FAM13B CYP1A2 AHNAK LHCGR FBXL6 ELAVL1 TARBP1 GYS1 ALX3 ENDOU IARS2 UBE2L6 KCNMA1
